Compound: procarbazine
Species: Homo sapiens
Database: DSigDB
Evidence: expression signature from Connectivity Map microarrays

Up in HL60 cells (1):
SLC38A6
